# BRD-K92158425_N-((5-chloro-1H-benzo[d]imidazol-2-yl)methyl)-2-morpholino-9-(thiophen-3-yl)-9H-purin-6-amine_A375_6.0_h_10.0_um

Organism: Homo sapiens
Source: Harmonizome dataset LINCS L1000 CMAP Signatures of Differentially Expressed Genes for Small Molecules
Set type: small molecule perturbation
Association: gene-small molecule associations by differential expression of gene following small molecule perturbation
Measurement: gene expression by L1000 assay

Increased expression (140):
- CLGN (calmegin)
- HLA-DQA1 (major histocompatibility complex, class II, DQ alpha 1)
- LTB (lymphotoxin beta)
- PCK1 (phosphoenolpyruvate carboxykinase 1)
- RGS1 (regulator of G protein signaling 1)
- GPD1L (glycerol-3-phosphate dehydrogenase 1 like)
- CA2 (carbonic anhydrase 2)
- EGR1 (early growth response 1)
- CD83 (CD83 molecule)
- IGF1 (insulin like growth factor 1)
- CXCL2 (C-X-C motif chemokine ligand 2)
- PBX3 (PBX homeobox 3)
- EGR3 (early growth response 3)
- SGK1 (serum/glucocorticoid regulated kinase 1)
- TDO2 (tryptophan 2,3-dioxygenase)
- SELENOP (selenoprotein P)
- PDGFRA (platelet derived growth factor receptor alpha)
- NR2F1 (nuclear receptor subfamily 2 group F member 1)
- PMAIP1 (phorbol-12-myristate-13-acetate-induced protein 1)
- RUBCNL (rubicon like autophagy enhancer)
- JUNB (JunB proto-oncogene, AP-1 transcription factor subunit)
- GATA6 (GATA binding protein 6)
- SERPINF1 (serpin family F member 1)
- IGFBP5 (insulin like growth factor binding protein 5)
- HSP90AB1 (heat shock protein 90 alpha family class B member 1)
- BTG2 (BTG anti-proliferation factor 2)
- COL6A2 (collagen type VI alpha 2 chain)
- C7 (complement C7)
- CLIC5 (CLIC family member 5)
- ALDH5A1 (aldehyde dehydrogenase 5 family member A1)
- CDH11 (cadherin 11)
- CFH (complement factor H)
- IDH2 (isocitrate dehydrogenase (NADP(+)) 2)
- IFIT1 (interferon induced protein with tetratricopeptide repeats 1)
- HBB (hemoglobin subunit beta)
- FOS (Fos proto-oncogene, AP-1 transcription factor subunit)
- NR4A1 (nuclear receptor subfamily 4 group A member 1)
- PEG10 (paternally expressed 10)
- ID2 (inhibitor of DNA binding 2)
- SERINC3 (serine incorporator 3)
- FOSB (FosB proto-oncogene, AP-1 transcription factor subunit)
- RGS2 (regulator of G protein signaling 2)
- MME (membrane metalloendopeptidase)
- IER3 (immediate early response 3)
- CD52 (CD52 molecule)
- ADH1C (alcohol dehydrogenase 1C (class I), gamma polypeptide)
- SF3B1 (splicing factor 3b subunit 1)
- TSC22D3 (TSC22 domain family member 3)
- CLC (Charcot-Leyden crystal galectin)
- EPHX1 (epoxide hydrolase 1)
- PLA2G2A (phospholipase A2 group IIA)
- IL6 (interleukin 6)
- MAGED2 (MAGE family member D2)
- CD99 (CD99 molecule (Xg blood group))
- DCN (decorin)
- MYC (MYC proto-oncogene, bHLH transcription factor)
- L1CAM (L1 cell adhesion molecule)
- SELENBP1 (selenium binding protein 1)
- HES1 (hes family bHLH transcription factor 1)
- CD177 (CD177 molecule)
- BPHL (biphenyl hydrolase like)
- SEMA3C (semaphorin 3C)
- ANPEP (alanyl aminopeptidase, membrane)
- ROBO1 (roundabout guidance receptor 1)
- EGFL6 (EGF like domain multiple 6)
- GPM6A (glycoprotein M6A)
- EIF5A (eukaryotic translation initiation factor 5A)
- GLT8D2 (glycosyltransferase 8 domain containing 2)
- MOXD1 (monooxygenase DBH like 1)
- NUPR1 (nuclear protein 1, transcriptional regulator)
- ANXA6 (annexin A6)
- PSPH (phosphoserine phosphatase)
- RBP1 (retinol binding protein 1)
- LUM (lumican)
- 1060P11.3
- EEF1A2 (eukaryotic translation elongation factor 1 alpha 2)
- CALM1 (calmodulin 1)
- SULF1 (sulfatase 1)
- EGR2 (early growth response 2)
- ADH1B (alcohol dehydrogenase 1B (class I), beta polypeptide)
- MAN1A1 (mannosidase alpha class 1A member 1)
- SERPINA3 (serpin family A member 3)
- NR4A2 (nuclear receptor subfamily 4 group A member 2)
- MEIS2 (Meis homeobox 2)
- ATF3 (activating transcription factor 3)
- DSP (desmoplakin)
- SERPINA5 (serpin family A member 5)
- FTH1 (ferritin heavy chain 1)
- SCG2 (secretogranin II)
- EPAS1 (endothelial PAS domain protein 1)
- CFB (complement factor B)
- FOXF1 (forkhead box F1)
- CD14 (CD14 molecule)
- STEAP3 (STEAP3 metalloreductase)
- A2M (alpha-2-macroglobulin)
- CLEC11A (C-type lectin domain containing 11A)
- LGALS3BP (galectin 3 binding protein)
- TNFAIP3 (TNF alpha induced protein 3)
- JUN (Jun proto-oncogene, AP-1 transcription factor subunit)
- ADIRF (adipogenesis regulatory factor)
- CBLB (Cbl proto-oncogene B)
- AEBP1 (AE binding protein 1)
- BHLHE40 (basic helix-loop-helix family member e40)
- G0S2 (G0/G1 switch 2)
- ISG15 (ISG15 ubiquitin like modifier)
- CXCL8 (C-X-C motif chemokine ligand 8)
- COL6A1 (collagen type VI alpha 1 chain)
- ADA2 (adenosine deaminase 2)
- VTCN1 (V-set domain containing T cell activation inhibitor 1)
- MMP9 (matrix metallopeptidase 9)
- COL1A2 (collagen type I alpha 2 chain)
- TUSC3 (tumor suppressor candidate 3)
- COL3A1 (collagen type III alpha 1 chain)
- C3 (complement C3)
- C1QA (complement C1q A chain)
- ZFP36 (ZFP36 zinc finger CCCH-type)
- HLA-DQB1 (major histocompatibility complex, class II, DQ beta 1)
- GADD45B (growth arrest and DNA damage inducible beta)
- KRT19 (keratin 19)
- DDIT4 (DNA damage inducible transcript 4)
- TCF21 (transcription factor 21)
- RARRES2 (retinoic acid receptor responder 2)
- DEPP1 (DEPP autophagy regulator 1)
- HSD17B8 (hydroxysteroid 17-beta dehydrogenase 8)
- AZGP1 (alpha-2-glycoprotein 1, zinc-binding)
- CDK5R1 (cyclin dependent kinase 5 regulatory subunit 1)
- ZNF423 (zinc finger protein 423)
- DUSP1 (dual specificity phosphatase 1)
- NFKBIA (NFKB inhibitor alpha)
- CD69 (CD69 molecule)
- SCGB1A1 (secretoglobin family 1A member 1)
- ENO1 (enolase 1)
- ACKR3 (atypical chemokine receptor 3)
- CCL4 (C-C motif chemokine ligand 4)
- CASP7 (caspase 7)
- DHCR24 (24-dehydrocholesterol reductase)
- SAT1 (spermidine/spermine N1-acetyltransferase 1)
- CDKN1A (cyclin dependent kinase inhibitor 1A)
- ABAT (4-aminobutyrate aminotransferase)
- RGCC (regulator of cell cycle)

Decreased expression (157):
DKK1, YTHDF1, U2SURP, CXCL14, ATP13A3, EXOSC4, TRAPPC3, INPP1, CIAPIN1, NOP16, PDS5B, MAP3K4, FOSL1, JMJD6, RNMT, MID1, VCPKMT, NEDD9, EDRF1, PRPF4, CCNA2, NRIP1, CDC6, PARP2, CDK8,
ZBTB11, HOMER1, ZNF146, TSPYL5, MGLL, RMI1, ZBED5, TIPARP, AMD1, DYRK1A, KHDC4, MEPCE, PWP1, SAV1, TBP, ZNF84, BAG3, KLHL9, PATZ1, HK1, CEBPZ, TESC, RIOX1, RAPGEF2, RCHY1,
IPO7, TMEM11, SUV39H1, RAE1, DUSP7, ZMYM2, RRS1, TSC22D2, KYNU, KEAP1, MED13, ISG20L2, NUP98, CHD7, GSTP1, GTF2E1, PPARG, ARID4B, NNMT, EFHD2, USP1, AURKA, MBNL2, KANK1, BEX1,
TOMM70, POLR1D, MET, TGFBR2, CRYBG1, EIF4ENIF1, TIMM9, CHERP, TLCD3A, FBXO28, SACS, COIL, ZCCHC8, METTL13, HOPX, NET1, CCNF, WDR6, CEP350, HSPB8, PPFIBP2, AP5M1, KRT6B, FASTKD5, RIN2,
SPOCK1, ARHGEF3, JADE1, GRWD1, FAM216A, CENPA, EED, ZC3H4, RRP1B, UTP3, KRT7, ATP1B1, EIF4E, TCN1, CD200, SCAF8, ACBD3, LSG1, ZNF22, DBF4, TMX4, KIF2C, NXT1, TACSTD2, BCL7B,
CSTF1, NUP62, WDR82, SNX11, CDCA4, NRN1, RASA1, RNF6, WAPL, TACC2, NOL11, CRY1, WEE1, EMX2, MTCL1, PPP1R12A, CDK7, TUFT1, SLC7A1, UMPS, PPP4R1, BAG5, DUSP4, MAPK6, ARHGEF2,
GEMIN4, SAP30, KDM2A, TAF9, SLC33A1, AKAP8, ASF1A
